Organism: Homo sapiens
Source: Enrichr library L1000 Kinase and GPCR Perturbations
Set type: genes differentially expressed after knockdown, knockout, mutation or overexpression of the named gene
Resource: https://clue.io/

Up-regulated or higher (300):
MAP2K2, BRAP, IGF2R, RPP30, TRAF3IP3, ZNF446, EBNA1BP2, GNL2, RIC8B, SSH3, CNOT9, DAZAP1, APBA1, TADA2A, CLEC1A, WDTC1, ZNF280A, CDK20, FBXO34, CD4, ASH1L, TRIP12, ABCC5, WASHC3, RAD9A,
DZANK1, KATNB1, SAFB, LPL, RWDD2B, NACA, PRB4, YWHAB, EIF3M, KCTD17, RALGAPB, TGFB1I1, MCUB, CEP162, ESF1, HCG26, NFYA, WDR4, PPARD, SLC35A2, SIKE1, TAOK3, NR6A1, KRR1, RDH8,
ABAT, CDK4, PRDM1, VIPR1, BAG6, PLD2, GTF3A, YIPF3, ASCL3, LOC729164, RPP38, NUMA1, AAK1, FOXN1, CD209, IL22, HNRNPU, PAX7, ZNF384, FIP1L1, SEC14L1, BAZ2B, ADGRE5, SFPQ, TRPC2,
AMPD2, P2RY4, EFCC1, UBOX5, FBXO38, KCNIP1, HCP5, RPLP0, APOC4, FBRS, PSMB1, IPPK, TRIM28, PDE1B, PES1, RIPOR2, QPCT, RALGDS, CHMP6, NXPE4, KDM5A, UBA52, SETD1B, ZGPAT, HSD17B7,
PDCD1, MED27, CRTC3, SSX1, DMWD, SHC3, RPS19, TIMM22, CHM, CLP1, PSPN, FAM182B, PDE6D, RPS2, PAX8, IRS4, UBQLN2, PHAF1, TSGA10, UQCR11, FUS, SIK3, ATMIN, SUCLG1, C6orf47,
ADAM20, COL11A2, TESMIN, RBM4B, NPY1R, ATP6V1G2, EIF4EBP1, NUDC, FLJ11710, ZNF571, HEXIM1, CDX1, KCNC3, SUPT16H, TLR6, ESR2, ZSCAN32, COLQ, CDKL2, COX10, KRT84, GREB1L, CCDC9, ATG10, ELK1,
ARID4A, IL21R, UPF1, ACRV1, RPAP3, TOMM20, TESK2, IFNA10, DNAJC16, U2AF2, MED16, PCDHGA9, RNGTT, MVP, C14ORF56, NUP160, KMT2A, KRT6A, MAPRE2, BICRAL, NEUROD4, PPP3CA, ACTR1B, SETD1A, TAGLN2,
SFI1, BIN3-IT1, PSMB10, HRH2, SPOUT1, ALG3, CALML5, C3orf36, HLA-DRB6, TRIO, PABPC3, PARD6B, RPS16, PKIG, FUT5, SEC23B, PCNX2, MUC8, ZNF592, RPL14, MKRN3, RBBP9, MTNR1B, ZCCHC14, GPR173,
CBR3, ARF6, ITGAM, SLK, ULK4, GLRA2, SLC2A9, DGKQ, CXCL2, C22orf46P, RASGRF1, KIF17, PAPPA2, BTRC, EIF1, ATG9A, CNNM2, PKDREJ, DHDDS, PRKCH, ENTPD6, BRF1, EIF3H, ALDH1L1, HEMK2,
AOAH, DDX28, CDC50A, PDHX, ZCCHC2, MAU2, CORO1B, EGR1, SNRNP200, ZKSCAN1, ZZEF1, CSNK2A1, LINC01711, CFL1, SERINC3, FSTL4, ZBTB18, SZT2, CCDC7, VAV3, LAMTOR3, SLC10A1, GAPVD1, WWOX, CCT3,
IDE, SALL1, GDF9, IL21, ATP6V1D, ANGEL1, TNFRSF10B, STAMBP, ART4, OR7C1, TRAF3, SIRT3, TMEM214, DNAJB2, MAMLD1, PSMB4, COL6A3, HERC3, CXCR6, LRRC37A4P, CYP3A43, LSM6, HMGA1, CEP43, NCR2,
TBC1D22B, CEACAM5, SULT1B1, SMAP1, KRT37, PTTG3P, MINK1, KIN, SSR2, FRMD8, ACOX2, PZP, KSR1, PPP2R5D, TAT, BTN2A2, WWP2, EYA3, UTP20, TLL2, IMPG2, SMOX, IFT122, PECAM1, RALGPS1

Down-regulated or lower (300):
ZMYM4, TDRD1, MAGIX, PXN, NEUROG2, CPQ, ITGAE, SSTR4, PCDHA5, PCBP1, TRMT61A, NPTXR, IHH, MAP1LC3C, BEST2, HOXB8, CCAR2, CADPS, MRS2, HCN2, SMIM7, SLC75A1, DUSP3, ENO3, NRXN2,
OTUD7B, LMCD1, OR7E19P, ERBB2, IL10, CACNA1S, LRIT1, CHIA, LLGL1, TEF, RHOBTB1, ERC2, RPL36, RANBP1, UBASH3A, SERPINB13, ANKRD53, PDE6G, LILRP2, DMPK, GSC2, FRMD1, TRNAU1AP, GRIP1, AQP8,
STK25, FECH, ONECUT2, IBSP, DPYSL2, MLN, SECTM1, POLD3, IBA57, ATF7, ATP7A, ZNF133, ARTN, SHISAL1, PIGK, TBX10, CDC27, EIF5A2, CSDC2, SBSPON, GRAMD1C, INSIG2, HES2, PADI4, TOGARAM1,
NPAS1, OTOR, GTF2A2, HOXD3, P4HB, HOXD12, GPR25, CMC2, CROCCP3, H1-2, MCUR1, LMNB1, ZNF302, ZNF202, NRL, LRRC40, BMP8B, SCRT1, CEP41, ITFG2, RNF216, CPLANE1, NAGLU, SLC33A1, EN2,
PARL, ABCC8, RPL27, CENPM, CNTLN, CRYBA2, FOXL2, P2RY14, PTPN9, EPO, DLX4, PRPH2, PCDHA2, C9orf40, KCNK10, ECHDC3, ANP32A, PCDHB3, FOXD3, RBM4, ABHD14A, PTPRS, CRYBB2, MUSK, SNTG2,
AKAP6, TUBGCP5, LOC100130354, CDC20, TNNC1, CCPG1, KCNE1, PHF20, ASB1, MIR622, ANKRD2, MZB1, AMELY, ALG12, SMR3A, B4GALT7, DNMT3L, CACFD1, TNNI3K, TRPM2, TLN2, GPRASP3, H2BC13, SLC4A5, CHRNA4,
H4C13, IGHM, POU4F3, TCEA1, CLUL1, UNC93A, CAND2, CACNA1H, TRO, SEMA4G, AANAT, MKLN1, OVGP1, FLRT1, TACR1, TRPM6, DUSP9, PLPPR3, SLC6A15, AGL, ACTL6B, ABCA6, ZNF770, PDGFB, MAGT1,
SREK1IP1, TEX11, IFNA2, MBD4, GPR32, OR10C1, HLF, SYP, CAV3, SNX29P2, MIP, LOC155060, ST18, NECAP1, SLC17A5, METTL18, PCDH1, SCCPDH, WSB1, RUNX1T1, TNR, VPS45, SP3P, ITGB5, MTFR1,
GNG13, TMEM156, BTNL8, PPP1R37, SCIN, P2RY1, APH1A, SMARCD3, PSRC1, AASS, GTF2H2B, RHBDD3, RASSF7, CTDSPL, STXBP3, BANF1, CABP1, PTGES2, ZSCAN26, LFNG, IL36A, TNFRSF10D, GJB3, IL10RB, H2AC15,
NTN1, USP6, LIMK1, SCAF11, GRM8, CEBPE, WNT8B, TMCO1, KDM6B, MAGEC3, IGH, NPTX2, MYL4, CRACDL, TNFSF14, MYH15, WDR70, ARHGAP35, FOXN3-AS2, CD7, COL16A1, GLRA1, NSL1, TMEM115, NMUR1,
FOXB1, IRF1, NELFCD, TREH, AGGF1, TBCE, PRKN, EDN2, HEPH, ADRB3, CHCHD7, BAGE, AGK, EIF1AX, HSD17B14, RBPJL, RIC3, DRD4, MMP14, MANBA, LSM12, EXOC6B, TMEM50A, SLC25A42, KCNH1,
NRXN1, MIIP, CAPN1, SNRPD2, CMC4, ADCYAP1, RECK, IGL, GATA2, IFNGR2, PAX3, RIT2, EFCAB6, TBC1D29P, CADM3, LAMTOR5, SPATA20, ENPP4, NDUFS8, LOC100507164, HOXA10, ARHGAP11A, FIBP, GABARAPL3, MCHR1

Set: PRKD2 knockdown 96h HT29
